# Stress Granule Principles Granules GSE99304 1

Organism: Homo sapiens
Source: Enrichr library RNAseq Automatic GEO Signatures Human
Set type: genes differentially expressed between conditions of a GEO RNA-seq study

Up-regulated or higher (250):
NBPF20, CKAP5, PARP14, CELSR2, KMT2C, BTAF1, BCL9, ZNF142, BDP1, ANKRD52, CEP350, DIP2B, LRP1, CHD2, ZKSCAN1, MTCL2, DAB2IP, BAHD1, NSD1, DNAJC13, GTF3C1, CHD8, GOLGA3, DICER1, SPTBN2,
ZNF704, ZNF318, USP24, IQCE, SETD1A, DST, ASXL1, HERC1, GOLGB1, TOP2B, FAT1, SMG1, RIF1, ACACA, ARID2, CILK1, AHNAK2, LRBA, ZMIZ1, NF1, ANKRD11, CENPF, SOCS7, MGAT5, DIDO1,
LAMC1, AKAP13, FLNB, BLTP1, CDK6, UGGT1, LRRC58, CHD4, ZNF107, ZZEF1, RP11-822E23.6, UTRN, RNF213, MTR, BLTP2, EHBP1L1, MYCBP2, POU2F1, MT-ND4L, HCFC1, UNC13B, TCF20, PRRC2B, PEG3, DMXL1,
TJP2, BRD10, AAK1, FRAS1, WWC1, CREBBP, SH3PXD2B, NOTCH2, CRAMP1, BAZ1B, ICE1, TAF1, PCNT, CEP250, TLN2, ARHGAP21, PALLD, WNK1, MYO9A, KIAA1671, TET3, DOCK1, TBC1D16, EIF4G1, MICAL3,
UBR5, CNOT1, KMT2D, KAT6A, SYNE2, HERC2, GEMIN5, VPS13B, SETD2, DYNC1H1, KIAA1549L, ADAR, FOXN3, MET, BOD1L1, NF2, ARID1A, LMTK2, STRN, PBRM1, ARHGAP11A, LCOR, IGSF3, ATRN, BRCA2,
PPFIA1, NAV2, HIP1, SPECC1L, HMCN1, SMC3, TEAD1, RRP1B, KMT2A, GLI3, HECTD1, MYO5A, NUMA1, IGF2R, MAP3K9, ASH1L, MRTFB, SACS, FBN2, LAMA1, PRRC2A, SEC16A, UBR4, HTT, CHD1,
ZNF106, CIT, KIDINS220, ZBED4, LARP1, RRBP1, CHD3, SERTAD2, ZNF462, WDFY3, MACF1, VPS13C, TAOK1, BIRC6, ARHGEF12, SHROOM3, EP300, CEP164, ZNF664, BPTF, ZC3H11A, ZC3H4, FBN1, GLI2, PRKCA,
TANC2, LUZP1, SPEN, MYOF, USP42, PALM2AKAP2, UBN1, ARFGEF2, MTDH, CAMSAP2, HIPK1, REV3L, TP53BP1, ARID1B, USP9X, PDS5A, UTP20, VPS13D, SPTBN1, TCOF1, REST, MGA, IQGAP1, PTPN14, IGF1R,
CDC42BPA, TLN1, TASOR2, URB1, ABL2, MDN1, TANC1, MED13L, HEG1, NES, TRIO, USP34, TRAPPC10, DOCK5, PRKDC, SMCR8, MT-ND5, SLX4, ANAPC1, COL12A1, FYCO1, KDM5B, APC, NIN, KDM3B,
BLTP3A, SNRK, HUWE1, MAGI1, DLG5, DCHS1, ADNP, RANBP2, PIKFYVE, TNPO1, KLF13, MAP1A, ARHGAP35, TXLNA, ADNP2, PLEC, CLASP1, AFDN, PRR12, OBSCN, FOXK1, TENM2, ARFGEF1, PPP1R26, ZBTB20

Down-regulated or lower (250):
H3C4, UBB, TMEM14C, NEDD8, RPS12, RPS15A, COX6A1, H2AC6, NDUFC2, ECHS1, RPL6, PPIB, RPL31, TMA7, H2BC21, RPS9, RPL5, MMADHC, RPL15, RPL39, TIMM10, MRPL42, TXN, SUN3, RPL38,
ATP5ME, SELENOF, PPIA, TMSB10, AP2S1, COX6B1, RPS7, NRSN1, ROMO1, H4C8, ELOB, SEM1, RPSA, RPLP1, RPA3, TMEM126A, S100A4, MTRNR2L8, H2BC11, ATP5F1C, H2AC4, SPCS1, H2BC7, NDUFB1, DAD1,
RPL8, SRP9, MYL12B, RPS6, DERA, PFN1, UQCRH, H3-3A, H3C15, UBE2D3, CKS2, LGALS1, RPS3A, RPL18, RPL24, RPL23A, TIMM8B, SEC61G, EDF1, MTRNR2L12, LGR6, ETFA, RPL12, SSR4, PPEF2,
GSTO1, H4C11, RAN, H4C9, RPS29, MZT2A, COXFA4, RPL10A, RPS27L, HMGB1, GAPDH, RPS18, VDAC2, RPS10, SACK1A, RPS19, SF3B5, OST4, UBA52, H2AC15, H2AC14, H4C5, UBE2S, PAGE2, COX7C,
SMIM30, RPL9P8, H2AC7, NME2, SNRPG, RPL35A, H2AC19, RPS21, TMEM258, H2BC5, H1-4, EEF1B2, FAU, RIMBP3C, RBM3, ADCY9, MYL12A, PRDX6, NDUFA2, RPS25, PARK7, CD63, RPS23, RPL32, HINT1,
ANAPC16, S100A6, AC012314.6, CTD-2116N17.1, RPL21, MTRNR2L1, H1-2, RPL13, MRPL20, H2AC12, MIF, INMT, RPL22L1, WDR74, RPL27, RPL29, RPL19, H3C1, MRPL52, H1-1, SLC25A5, RACK1, RPL13A, BLOC1S1, MRPL21,
COA3, RPLP2, ATP5PD, H2AC11, RPS5, H4C1, RPS14, RPS15, C1QBP, TMSB4X, MRPL13, H3C14, H2BC12, H2AC21, RBX1, MTRNR2L11, CYCS, RPS2, ENY2, COX6C, MYL6B, XAGE1B, S100A2, KRT81, SNRPE,
RPL37A, HSBP1, CDC42, RPS13, NDUFS5, TPT1, ANXA1, RPL14, OAZ1, RPS4X, ATP5MF, C11orf58, GPX4, EIF3I, H3C2, DRAP1, RPL18A, RPL27A, COPS9, RPL34, UBL5, RPS20, POMP, ELOC, H2AZ1,
PSMB3, NAA10, NPM3, HLA-V, SELENOW, PAGE2B, H2BC12L, RPS17, RPS8, RPL22, BRK1, COX5B, NDUFB11, CDKN3, H2BC13, H4C14, MRPL14, H2BC4, RPS2P5, FTL, H2AC13, RPL37, SNRPD2, UQCRQ, RPL7,
H2AC20, ATP5PO, H4C3, RP1-34B20.21, RPL23, H4C2, HMGN2, RPL35, RSL24D1, RPL10, RPS11, STRA13, YBX1, RPS3, RPL17, NACA, OCIAD2, PLCG2, GSTP1, RPL36, NME1, ACP1, XAGE1A, PSMA7, ZNF354B

Study: GSE99304
